U0125-663
Homo sapiens, Harmonizome dataset CMAP Signatures of Differentially Expressed Genes for Small Molecules

Set type: small molecule perturbation
Association: gene-small molecule associations by differential expression of gene following small molecule perturbation
Measurement: gene expression by microarray

Increased expression (98):
FAM174C, AVEN, PHKG2, SERPINB1, PFKL, ARNT, SLC10A1, AARSD1, ACOT9, CHRNA2, MYRF, CCHCR1, PRDM14, XYLT2, LIPT1, SGTA, ATG13, KRT9, PIGZ, EFNB3, CSTF1, ABCD4, NCAPH2, DNAJC24, NVL,
TK2, SERPINH1, ADAMTS12, SAT1, ICE2, DELE1, BICD2, SORBS3, OR10J1, WNT7A, RGS16, LUZP1, ZBTB40, MAPK13, KDM4B, USP20, A4GNT, WNT16, CLEC11A, SPN, KAT2B, CHRNB2, NIPAL2, PPP1R3D, FCGRT,
CPOX, PRKG2, PDXK, MYCBP, IKZF1, PTP4A2, ADH6, RTL8A, EPOR, KLF6, ZNF287, DPP4, PCGF1, TPST2, GDPD3, PDCD4, MAPK3, CLASRP, PKNOX2, PDSS2, NAP1L2, SLC2A6, EXOC7, SCD, UNC5B,
FXR2, RIOK2, CST4, RARG, SIK2, KCNJ5, HAP1, GNA12, GPN3, MRPS11, HTR6, EGR4, DUS2, PPP2R3C, PGRMC2, ZGPAT, ARFRP1, HGD, IFFO1, PLCL2, UBA7, SHFL, GALNT2

Decreased expression (98):
- ABCA3 (ATP binding cassette subfamily A member 3)
- ANXA2P1 (annexin A2 pseudogene 1)
- APOD (apolipoprotein D)
- AQP2 (aquaporin 2)
- AQP8 (aquaporin 8)
- ASCC1 (activating signal cointegrator 1 complex subunit 1)
- AVPR1B (arginine vasopressin receptor 1B)
- AXIN1 (axin 1)
- BCL2L14 (BCL2 like 14)
- BLMH (bleomycin hydrolase)
- C6orf47 (chromosome 6 open reading frame 47)
- CAV3 (caveolin 3)
- CBL (Cbl proto-oncogene)
- CCDC85C (coiled-coil domain containing 85C)
- CCNA1 (cyclin A1)
- CCZ1 (CCZ1 vacuolar protein trafficking and biogenesis associated)
- CFAP70 (cilia and flagella associated protein 70)
- CHST12 (carbohydrate sulfotransferase 12)
- CRMP1 (collapsin response mediator protein 1)
- CTRB2 (chymotrypsinogen B2)
- CTRC (chymotrypsin C)
- CTSK (cathepsin K)
- DNASE1L1 (deoxyribonuclease 1 like 1)
- FAM153A (family with sequence similarity 153 member A)
- GALNT6 (polypeptide N-acetylgalactosaminyltransferase 6)
- GML (glycosylphosphatidylinositol anchored molecule like)
- GNG3 (G protein subunit gamma 3)
- GNG4 (G protein subunit gamma 4)
- GPATCH2L (G-patch domain containing 2 like)
- GPR3 (G protein-coupled receptor 3)
- GREB1L (GREB1 like retinoic acid receptor coactivator)
- HABP2 (hyaluronan binding protein 2)
- HCFC2 (host cell factor C2)
- HSD17B3 (hydroxysteroid 17-beta dehydrogenase 3)
- IFNA4 (interferon alpha 4)
- IFNAR1 (interferon alpha and beta receptor subunit 1)
- IGKV1D-13 (immunoglobulin kappa variable 1D-13)
- IKZF5 (IKAROS family zinc finger 5)
- INE1 (inactivation escape 1)
- KCNMB2 (potassium calcium-activated channel subfamily M regulatory beta subunit 2)
- KIF5A (kinesin family member 5A)
- KIR2DS1 (killer cell immunoglobulin like receptor, two Ig domains and short cytoplasmic tail 1)
- KRI1 (KRI1 homolog)
- LIAS (lipoic acid synthetase)
- LRCH3 (leucine rich repeats and calponin homology domain containing 3)
- LY6G6C (lymphocyte antigen 6 family member G6C)
- LY6G6D (lymphocyte antigen 6 family member G6D)
- MAFG (MAF bZIP transcription factor G)
- MAS1 (MAS1 proto-oncogene, G protein-coupled receptor)
- MAST3 (microtubule associated serine/threonine kinase 3)
- MC1R (melanocortin 1 receptor)
- MECR (mitochondrial trans-2-enoyl-CoA reductase)
- METTL25B (methyltransferase like 25B)
- MLXIPL (MLX interacting protein like)
- MT4 (metallothionein 4)
- MYOC (myocilin)
- NOL6 (nucleolar protein 6)
- NUDT11 (nudix hydrolase 11)
- NUDT2 (nudix hydrolase 2)
- NXPH4 (neurexophilin 4)
- OLFML2A (olfactomedin like 2A)
- OR2C1 (olfactory receptor family 2 subfamily C member 1)
- P2RX1 (purinergic receptor P2X 1)
- PADI1 (peptidyl arginine deiminase 1)
- PAIP2B (poly(A) binding protein interacting protein 2B)
- PARG (poly(ADP-ribose) glycohydrolase)
- PGAP4 (post-GPI attachment to proteins GalNAc transferase 4)
- PKD2L1 (polycystin 2 like 1, transient receptor potential cation channel)
- PLEKHO2 (pleckstrin homology domain containing O2)
- PON3 (paraoxonase 3)
- POP1 (POP1 ribonuclease P/MRP subunit)
- POU5F1B (POU class 5 homeobox 1B)
- RNF122 (ring finger protein 122)
- S100A12 (S100 calcium binding protein A12)
- S1PR4 (sphingosine-1-phosphate receptor 4)
- SASH3 (SAM and SH3 domain containing 3)
- SCML1 (Scm polycomb group protein like 1)
- SEMA6D (semaphorin 6D)
- SESN1 (sestrin 1)
- SIGIRR (single Ig and TIR domain containing)
- SLC28A1 (solute carrier family 28 member 1)
- SLC39A1 (solute carrier family 39 member 1)
- SLC7A9 (solute carrier family 7 member 9)
- SRGAP2 (SLIT-ROBO Rho GTPase activating protein 2)
- SSTR4 (somatostatin receptor 4)
- ST3GAL5 (ST3 beta-galactoside alpha-2,3-sialyltransferase 5)
- STRN4 (striatin 4)
- STX17 (syntaxin 17)
- TNFSF13 (TNF superfamily member 13)
- TRIM58 (tripartite motif containing 58)
- TRPM2 (transient receptor potential cation channel subfamily M member 2)
- TRPS1 (transcriptional repressor GATA binding 1)
- TTC31 (tetratricopeptide repeat domain 31)
- TTR (transthyretin)
- TUT7 (terminal uridylyl transferase 7)
- WDR41 (WD repeat domain 41)
- YWHAH-AS1 (YWHAH antisense RNA 1)
- ZNF652 (zinc finger protein 652)
